# III606050

Organism: Homo sapiens
Source: Enrichr library LINCS L1000 Chem Pert Consensus Sigs
Set type: genes differentially expressed after treatment with a drug or compound
Resource: https://maayanlab.cloud/sigcom-lincs/#/Download

Up-regulated or higher (246):
GPRC5B, ITIH5, CTSG, CFD, HSPA2, EIF3E, CHN2, PNRC1, PLOD2, COL4A5, ISG15, OPHN1, BIRC3, BASP1, IGBP1, ATF4, CSF2, TPSB2, OAS2, TUBB2B, STXBP2, DPEP1, SLC1A4, HERPUD1, CTBP2,
MLPH, SPP1, BTG1, IL1A, ASPN, DDIT4, THBS4, ADAMTS1, PTP4A3, COMP, PFN2, SERPINA3, SRC, TNFAIP8, MSLN, SEMA3C, JCHAIN, MECOM, AREG, SFRP1, PLAU, OAS1, COL9A2, LIMA1, CTSK,
COL15A1, PDCD4, CSRP1, TXNIP, F3, CCNG1, IFIT3, CST3, CRABP1, FKBP5, RAB32, COL6A2, UBXN7, C2CD5, LARP6, ST18, CXCL2, CXCL3, YPEL5, APOD, STUB1, HDLBP, HSPB8, BTG2, FCGBP,
AHCYL1, PTER, GOLM1, PLEKHB1, EHF, SLC26A2, ANK2, IFI27, CXCL8, INPP4B, RCN1, TSKU, TACC1, RCAN1, PIH1D1, PKP2, ABL1, COL17A1, SCGB1D2, XBP1, NRN1, CORO1B, MFAP5, CYP1B1, MYH11,
KDELR3, DEPTOR, WIPI1, STC2, SHTN1, CAMLG, PTGS2, SLC38A10, CFB, TNS3, ACKR1, LCN2, SAT1, DYNC1I2, BHLHE41, NXN, LRIG1, DLG5, GPX4, IKZF1, FOSB, FNBP1, PDGFRL, ANXA3, LAMC2,
SPINK1, OXA1L, RXYLT1, EEF1D, COL6A1, IFIT1, CCN5, KLK11, RTN3, LGALS3BP, FMOD, PQBP1, KIF3B, TFG, ZKSCAN1, OASL, ADRB2, FXR1, NACC2, CBLB, PLEKHA5, SPINT1, MTUS1, TRIM8, REG1A,
TNFSF10, MICB, DCN, GAS1, SLC43A3, TPSAB1, GLA, ASRGL1, DNAJB9, TRPM4, CBX1, ECPAS, ARHGEF2, TSC22D3, FIS1, MX1, DIPK1A, FUT8, CXCL1, MZB1, MRPS16, TYRP1, USP11, IL2RA, SPAG1,
SGPL1, MICALL1, LGALS9, VTCN1, CLDN3, FBLN2, SFRP4, NCF4, DEFB1, IFI44L, DAXX, APOBEC3B, PLAAT3, SLC7A7, ELOVL5, ZBTB16, MBP, PHGDH, NINJ2, PSMD2, GNAQ, ASS1, GEM, FBLN1, RSAD2,
CDV3, MINDY1, CLDN8, LCP1, ISG20, AMACR, RASSF4, SLC31A2, ZNF423, PRL, TWIST1, MATN2, GPNMB, LIF, SCN3A, TLK2, GRP, LDHB, PLAT, OLFML2B, GSDME, MICAL2, ZIC1, SCGB2A1, ZNF652,
ESR1, SMCO4, FAM107A, NPDC1, CFH, IFI6, SLC7A11, ATF3, PNMA8A, RNASE1, PRG2, WFDC2, ASNS, GYG2, SPATA20, OAS3, BPHL, NUPR1, CHAC1, IL6, SPA17

Down-regulated or lower (246):
ID1, ADD2, PPP2R1B, TSPAN12, SCEL, ADM, PLCB1, NBL1, FABP7, CHMP4A, NOL11, TLE4, WEE1, ENO3, MAGEB2, CAMK2N1, CAST, ASPM, SLN, ITGA4, ATP10D, LXN, TLR4, EZR, S100A10,
C1QB, PGK1, EPS8, ERLIN2, VAMP5, KRT15, LYPD3, NR2F1, LDB2, S100A8, ODC1, MAGEA4, NELL2, PPP1R3C, CEACAM8, CXADR, CLIC3, ENC1, RARRES2, ITGAE, ARPC5, LBH, LMO2, POSTN, MAF,
PERP, TFB2M, AQP3, SLBP, POLR2L, PLBD1, CD55, GZMK, GLRX2, ACTR5, TGM2, ZNF185, STEAP3, WASF1, ANOS1, CPS1, TEX10, SLC2A1, IARS2, SLC22A4, FKBP1B, GCLC, HK2, ESM1, KIF18B,
FGF13, MAP3K5, MCM4, BRINP3, PAX5, SYT1, KANK1, S100A12, PLIN2, AHSP, OPN3, FCN3, MAPK1, MARCKSL1, TMEM50B, SLC37A4, FABP5, DPYD, S100P, EPB42, CDC20, MAGEA6, RAB5IF, HBD, ACTR3B,
TACSTD2, MIOS, PRC1, SRSF1, ALAS2, ACTC1, SLC16A1, TSPAN7, EGLN1, GINS1, LGALS3, MET, MT1M, SLC39A8, FHL1, ANPEP, CRYBG1, ANXA2, RAD51C, MTERF3, MCUB, MAGEA12, NMU, POLG2, TMEM158,
SLC30A1, ENG, PLSCR3, RNF128, OIP5, P3H2, CAV2, PRF1, JMJD6, PCSK1, ARID4B, SLC47A1, LYZ, ANGPT1, EIF1AY, SDC2, NTS, GPR18, CR2, IRF8, ZDHHC13, PPOX, TGFB1, HAUS3, SCAF4,
HHEX, CALCRL, LUM, CEACAM1, HBB, DKK3, AFG2B, FABP4, PAXBP1, CORO1C, PCNA, MINPP1, RRAS2, SGK1, ZNF586, TTN, KIF20A, POLE2, FBXO11, CD8A, FGFR3, PRSS21, HS2ST1, GSPT1, TNFRSF11B,
TGFA, KRT6A, CXCL13, LEPROTL1, PHLDA1, EPHA2, ADIRF, TSPAN13, WDR26, ZNF544, CD46, MDFIC, CD9, HIC2, TRIM24, TPD52L1, NT5DC2, TFPI, UBE2S, WASHC4, GAP43, CEACAM5, ZNF432, KRT13, HOPX,
DNAJA3, WWTR1, NPY, PKP1, EGR2, CHST2, AKR7A2, QPCT, CXCL12, ST3GAL5, CENPF, RAPGEF4, CXCL9, BCHE, ID3, IFI30, SIRT3, LAMA4, SLC14A1, CD36, CCDC88A, ATP8A1, ORM1, TMEM14A, CDK6,
SEMA5A, TNC, TRIB2, MAGEA3, ROBO1, PLAC8, SFTPD, EIF5, MDN1, WNT5A, PHACTR2, TSFM, RRP15, AGT, IFRD2, COL4A3, IMPA2, TRHDE, KCTD5, CLCN3, VSNL1
